# Pexidartinib (hydrochloride)_NCI-H23

Organism: Homo sapiens
Source: Harmonizome dataset Tahoe Therapeutics Tahoe 100M Perturbation Atlas
Set type: drug perturbation
Association: gene-drug perturbation associations by differential expression of gene following drug perturbation
Measurement: gene expression by RNA-seq

Pexidartinib (hydrochloride) perturbation in NCI-H23 cell line (Tahoe Therapeutics)

Increased expression (100):
TXNRD1, HSP90AB1, GRAMD1B, ERRFI1, KPNA4, TFPI2, TRIO, EEF2, IMMP2L, ATP11A, PABPC1, ITGB1, NIPBL, RAD51B, SLC2A3, EXOC4, YBX3, STAT1, PRKDC, RTN4, JMJD1C, SYNE2, MARCHF4, YWHAZ, HNRNPA2B1,
SEMA3C, DOCK5, IGF2BP3, BBX, BNIP3L, WNK1, CCNL1, KTN1, ANO6, IGF1R, CSNK1A1, MED13L, PGK1, CSDE1, HSPD1, XPO1, RICTOR, CLTC, POLR2A, PHIP, CRIM1, TPM3, PCBP2, GBE1, EXOC6B,
ELL2, PPM1L, GPHN, SFPQ, NCKAP1, ITGA2, ANKRD36, PTK2, RBM39, SMCHD1, KLF7, YAP1, IPO7, KDM2A, ZFAND3, SPAG9, SET, LATS2, UBE2D3, WWOX, OSMR, KLF6, EIF4G2, PRELID2, EIF2AK2,
YES1, NUP155, PLCB4, MATR3, TWF1, ZNF638, CAPZA1, MNAT1, SIPA1L1, PTPN11, BRWD3, SNRNP200, ZNF292, EEF1A1, VMP1, KIF5B, NPM1, BIRC6, NHS, HUWE1, SPTBN1, SYNCRIP, FLNA, UAP1, ANXA5

Decreased expression (100):
GAPDH PTMA TMSB10 HSPA5 RPL35A HLA-B TPT1 HSP90B1 VIM RPL37 TPM2 RPL31 RPS8 RPS29 RPL37A MCL1 RPS21 RPS15 RPS10 RPS3 RPL8 SCD RPS6 RPS19 FTL
RPLP2 RPS27 MTHFD1L RPL23 RPL9 RPL34 RPL36 RPL38 RPS25 RPS13 RPL19 RPL36A RPL11 RPLP1 RPS27A MT2A IFI6 EIF1 ASH1L MYL12A RPS14 INTS6 RPL12 RPS23 CALR
RPL32 RPS24 WNT2B RPL13A S100A10 RPL26 HMGA2 IER3 AHNAK VCL GNB1 CANX PPDPF RPL35 P4HB ITPR2 RYR3 RPS16 CUX1 RPL5 RPS11 AEBP2 PRH1 RSL1D1 ACTG1
RPS12 PSMA7 RPS5 MAP1LC3B ATRX EEF1D PTPRN2 RPL7A MARCKS COX4I1 RPL28 RPL27 EGR1 TPM4 S100A9 FNDC3B WASF2 TBCA RPS17 GOLGA4 HERPUD1 PATJ RAB7A COX7A2 H3-3B
